CPC006 A549 6H-mst- 312-11.1
Homo sapiens, Enrichr library LINCS L1000 Chem Pert

Set type: genes differentially expressed after treatment with a drug or compound
Resource: https://clue.io/

Up-regulated or higher (99):
HOMER2 CCL25 SOX11 PRDM10 GHR ABCF2 ERAL1 COX16 SIRT3 DDB1 ZC3H7B ABCA4 PLXNA1 ADCY2 PDGFRA HNRNPR KIF5C IL6ST CREB1 C5 CEP83 CNTN1 NCAPD2 NPEPL1 CDC42EP1
ABI2 EPS8L2 ZNHIT1 FLJ42627 CRTAP BIRC2 ADH5 ISL1 BBX ZNF839 TCP11L1 PPARG C1orf56 ERC2-IT1 BRAP CHRNA9 VWA7 GRN CRYGB STIMATE ZRSR2 GTF2H3 CPD CUL9 CD55
CDK18 ITFG2 PRDM16 AKT1 ZNF93 CD300A SYK ADH1B DCAF11 NOP14-AS1 IFT122 C6orf62 CBLL1 C19orf53 ENSA TLCD3A PPP1R14B APC2 JPT2 TANK MYDGF APC CA4 MNAT1 CEP76
DYNC2LI1 FMO5 CDV3 CRYGC WWC2 CDH3 DRD2 DBP ARHGEF18 PPP1R17 FSCN1 PLCE1 CERS4 ASRGL1 TRIM13 LINC03124 TGFBR2 PAX4 ARG2 HEATR1 CDKN2D RPA1 NKAPD1 AKR1C3

Down-regulated or lower (61):
- AAGAB (alpha and gamma adaptin binding protein)
- ABCG1 (ATP binding cassette subfamily G member 1)
- ADRA1A (adrenoceptor alpha 1A)
- ANKRD12 (ankyrin repeat domain 12)
- AP1M2 (adaptor related protein complex 1 subunit mu 2)
- APMAP (adipocyte plasma membrane associated protein)
- ARHGAP25 (Rho GTPase activating protein 25)
- ARTN (artemin)
- ASXL2 (ASXL transcriptional regulator 2)
- ATP6V1D (ATPase H+ transporting V1 subunit D)
- ATP8A1 (ATPase phospholipid transporting 8A1)
- B3GALT1 (beta-1,3-galactosyltransferase 1)
- BHMT2 (betaine--homocysteine S-methyltransferase 2)
- CACNA1I (calcium voltage-gated channel subunit alpha1 I)
- CAPZA2 (capping actin protein of muscle Z-line subunit alpha 2)
- CD81 (CD81 molecule)
- CD86 (CD86 molecule)
- CDH6 (cadherin 6)
- CDK1 (cyclin dependent kinase 1)
- CLN3 (CLN3 lysosomal/endosomal transmembrane protein, battenin)
- CLTC (clathrin heavy chain)
- COG7 (component of oligomeric golgi complex 7)
- COL8A1 (collagen type VIII alpha 1 chain)
- COMMD8 (COMM domain containing 8)
- CPNE6 (copine 6)
- CREB1 (cAMP responsive element binding protein 1)
- CTSE (cathepsin E)
- CXCR1 (C-X-C motif chemokine receptor 1)
- DNAH3 (dynein axonemal heavy chain 3)
- DNAJB6 (DnaJ heat shock protein family (Hsp40) member B6)
- DNASE1L1 (deoxyribonuclease 1 like 1)
- DPYD (dihydropyrimidine dehydrogenase)
- DRAM1 (DNA damage regulated autophagy modulator 1)
- DYRK1B (dual specificity tyrosine phosphorylation regulated kinase 1B)
- EBLN2 (endogenous Bornavirus like nucleoprotein 2)
- EP300 (EP300 lysine acetyltransferase)
- ERAP1 (endoplasmic reticulum aminopeptidase 1)
- ESR1 (estrogen receptor 1)
- FAM13A (family with sequence similarity 13 member A)
- FAT4 (FAT atypical cadherin 4)
- FPR3 (formyl peptide receptor 3)
- GINS2 (GINS complex subunit 2)
- GTF2E2 (general transcription factor IIE subunit 2)
- HCN2 (hyperpolarization activated cyclic nucleotide gated potassium and sodium channel 2)
- HDLBP (high density lipoprotein binding protein)
- ICMT (isoprenylcysteine carboxyl methyltransferase)
- IL16 (interleukin 16)
- ITGB5 (integrin subunit beta 5)
- KRTAP9-9 (keratin associated protein 9-9)
- LINC01565 (long independently transcribed non-coding RNA 1565)
- MAMLD1 (mastermind like domain containing 1)
- PAK1 (p21 (RAC1) activated kinase 1)
- PHKG2 (phosphorylase kinase catalytic subunit gamma 2)
- RBMX (RNA binding motif protein X-linked)
- RPIA (ribose 5-phosphate isomerase A)
- TCEA2 (transcription elongation factor A2)
- TFDP1 (transcription factor Dp-1)
- TMEM109 (transmembrane protein 109)
- TMEM230 (transmembrane protein 230)
- TMEM242 (transmembrane protein 242)
- UFM1 (ubiquitin fold modifier 1)
